Organism: Homo sapiens
Source: Harmonizome dataset Tahoe Therapeutics Tahoe 100M Perturbation Atlas
Set type: drug perturbation
Association: gene-drug perturbation associations by differential expression of gene following drug perturbation
Measurement: gene expression by RNA-seq

Increased expression (100):
- HSP90AB1 (heat shock protein 90 alpha family class B member 1)
- FN1 (fibronectin 1)
- MYH9 (myosin heavy chain 9)
- EEF2 (eukaryotic translation elongation factor 2)
- ADM (adrenomedullin)
- SPARC (secreted protein acidic and cysteine rich)
- SPAG9 (sperm associated antigen 9)
- NAV2 (neuron navigator 2)
- VEGFA (vascular endothelial growth factor A)
- FLNA (filamin A)
- TMSB4X (thymosin beta 4 X-linked)
- RB1CC1 (RB1 inducible coiled-coil 1)
- SPTBN1 (spectrin beta, non-erythrocytic 1)
- SFTPA2 (surfactant protein A2)
- ANXA2 (annexin A2)
- NPM1 (nucleophosmin 1)
- ARRDC3 (arrestin domain containing 3)
- PCBP2 (poly(rC) binding protein 2)
- APP (amyloid beta precursor protein)
- GOLGA4 (golgin A4)
- LCORL (ligand dependent nuclear receptor corepressor like)
- IGFN1 (immunoglobulin like and fibronectin type III domain containing 1)
- OGA (O-GlcNAcase)
- ITGB1 (integrin subunit beta 1)
- ANLN (anillin, actin binding protein)
- ARL6IP1 (ARL6 interacting reticulophagy regulator 1)
- CSDE1 (cold shock domain containing E1)
- MATR3 (matrin 3)
- MSN (moesin)
- WDFY1 (WD repeat and FYVE domain containing 1)
- DIAPH3 (diaphanous related formin 3)
- EEF1A1 (eukaryotic translation elongation factor 1 alpha 1)
- FTH1 (ferritin heavy chain 1)
- CDK19 (cyclin dependent kinase 19)
- HUWE1 (HECT, UBA and WWE domain containing E3 ubiquitin protein ligase 1)
- CKAP5 (cytoskeleton associated protein 5)
- EIF1 (eukaryotic translation initiation factor 1)
- MXI1 (MAX interactor 1, dimerization protein)
- PHIP (PHIP subunit of CUL4-Ring ligase complex)
- NUCKS1 (nuclear casein kinase and cyclin dependent kinase substrate 1)
- TPM3 (tropomyosin 3)
- FNIP1 (folliculin interacting protein 1)
- PABPC1 (poly(A) binding protein cytoplasmic 1)
- EEF1G (eukaryotic translation elongation factor 1 gamma)
- TOP2A (DNA topoisomerase II alpha)
- CENPF (centromere protein F)
- POTEF (POTE ankyrin domain family member F)
- KDM3A (lysine demethylase 3A)
- EZR (ezrin)
- EIF2S3 (eukaryotic translation initiation factor 2 subunit gamma)
- CALM2 (calmodulin 2)
- RBM39 (RNA binding motif protein 39)
- IPO7 (importin 7)
- MKI67 (marker of proliferation Ki-67)
- ANXA1 (annexin A1)
- HDLBP (high density lipoprotein binding protein)
- NDRG1 (N-myc downstream regulated 1)
- DDIT4 (DNA damage inducible transcript 4)
- KIF4A (kinesin family member 4A)
- DNAJC5 (DnaJ heat shock protein family (Hsp40) member C5)
- EIF4B (eukaryotic translation initiation factor 4B)
- HIVEP2 (HIVEP zinc finger 2)
- GLS2 (glutaminase 2)
- RND3 (Rho family GTPase 3)
- IARS1 (isoleucyl-tRNA synthetase 1)
- ZFAND3 (zinc finger AN1-type containing 3)
- SERINC1 (serine incorporator 1)
- SYNCRIP (synaptotagmin binding cytoplasmic RNA interacting protein)
- NT5C2 (5'-nucleotidase, cytosolic II)
- SCD (stearoyl-CoA desaturase)
- LAMP2 (lysosome associated membrane protein 2)
- HNRNPH1 (heterogeneous nuclear ribonucleoprotein H1)
- KIF5B (kinesin family member 5B)
- PRKDC (protein kinase, DNA-activated, catalytic subunit)
- SMG1 (SMG1 nonsense mediated mRNA decay associated PI3K related kinase)
- HNRNPA1 (heterogeneous nuclear ribonucleoprotein A1)
- HOOK2 (hook microtubule tethering protein 2)
- CREBRF (CREB3 regulatory factor)
- BCLAF1 (BCL2 associated transcription factor 1)
- SMC4 (structural maintenance of chromosomes 4)
- SLC25A26 (solute carrier family 25 member 26)
- RAB7A (RAB7A, member RAS oncogene family)
- SUPT5H (SPT5 homolog, DSIF elongation factor subunit)
- ARFGEF2 (ARF guanine nucleotide exchange factor 2)
- UBR4 (ubiquitin protein ligase E3 component n-recognin 4)
- GAS2L3 (growth arrest specific 2 like 3)
- EIF4H (eukaryotic translation initiation factor 4H)
- LRPPRC (leucine rich pentatricopeptide repeat containing)
- NONO (non-POU domain containing octamer binding)
- ERBIN (erbb2 interacting protein)
- SEC23A (SEC23 homolog A, COPII component)
- CLTC (clathrin heavy chain)
- TAOK1 (TAO kinase 1)
- GARS1 (glycyl-tRNA synthetase 1)
- NF1 (neurofibromin 1)
- PTMA (prothymosin alpha)
- PICALM (phosphatidylinositol binding clathrin assembly protein)
- PGK1 (phosphoglycerate kinase 1)
- CRY1 (cryptochrome circadian regulator 1)
- ATP13A3 (ATPase 13A3)

Decreased expression (100):
GAPDH, FRMD4A, VCL, IER3, VIM, GLIS3, HLA-B, FTL, MARCKS, TMSB10, IQCJ-SCHIP1, EXT1, TANC2, AKAP12, ABCA1, IFIT3, IGFBP3, HLA-A, ZMYND8, B2M, BICC1, IFITM3, EGFR, IFI6, COL6A3,
TPT1, RPS8, IMMP2L, HMGA2, MT2A, DST, IFIT2, RIGI, PSD3, ENO1, WSB1, GRIN2A, RAI14, TENM2, ASPH, IFITM1, EGR1, MAML2, ZSWIM6, PAPPA, RPS12, RBMS3, IL1RAPL1, RPS19, P4HA2,
PRR16, UBE2E2, PALLD, RPS6, KYNU, ITGA3, SLC38A2, RPS14, NAV1, RPLP1, TNS3, IGFBP7, VCAN, RPL35A, UGCG, WTAP, SDK1, DIAPH2, CLIC4, ZBTB20, FAM20C, RPS24, RPLP2, RPL26, RAD51B,
PTPRK, NABP1, LRRC7, IFI16, NHS, C3, RNF213, PARP14, COL8A1, MAGI2, TFPI, QKI, RPL28, INTS6, LOXL2, AGAP1, HDAC9, RPL12, ARL4C, CADM1, PLIN2, GBE1, SOX5, RPS23, BNC2

Gene list: Allopurinol_SNU-423
Allopurinol perturbation in SNU-423 cell line (Tahoe Therapeutics)
